Organism: Homo sapiens
Source: Enrichr library LINCS L1000 Chem Pert
Set type: genes differentially expressed after treatment with a drug or compound
Resource: https://clue.io/

Up-regulated or higher (34):
- ADH1B (alcohol dehydrogenase 1B (class I), beta polypeptide)
- ASS1 (argininosuccinate synthase 1)
- BCAT1 (branched chain amino acid transaminase 1)
- BEX3 (brain expressed X-linked 3)
- C7 (complement C7)
- CBS (cystathionine beta-synthase)
- CFH (complement factor H)
- CLDN10 (claudin 10)
- CLU (clusterin)
- FXYD2 (FXYD domain containing ion transport regulator 2)
- GULP1 (GULP PTB domain containing engulfment adaptor 1)
- HSP90B1 (heat shock protein 90 beta family member 1)
- HSPA6 (heat shock protein family A (Hsp70) member 6)
- ISYNA1 (inositol-3-phosphate synthase 1)
- LAP3 (leucine aminopeptidase 3)
- LY6E (lymphocyte antigen 6 family member E)
- MECOM (MDS1 and EVI1 complex locus)
- MTARC2 (mitochondrial amidoxime reducing component 2)
- MUC16 (mucin 16, cell surface associated)
- NISCH (nischarin)
- NPTX2 (neuronal pentraxin 2)
- NUPR1 (nuclear protein 1, transcriptional regulator)
- OBSL1 (obscurin like cytoskeletal adaptor 1)
- PEG10 (paternally expressed 10)
- PLXNB2 (plexin B2)
- PODXL (podocalyxin like)
- POSTN (periostin)
- PSPH (phosphoserine phosphatase)
- QPRT (quinolinate phosphoribosyltransferase)
- SCNN1A (sodium channel epithelial 1 subunit alpha)
- SPG11 (SPG11 vesicle trafficking associated, spatacsin)
- TARBP1 (tRNA guanosine 2 -O-methyltransferase TARBP1)
- TSC22D3 (TSC22 domain family member 3)
- WARS1 (tryptophanyl-tRNA synthetase 1)

Down-regulated or lower (121):
CXCL3 KLF4 SDC4 KRT5 DUSP5 IL6 MAP3K8 TNF KRT14 ZFP36 ZFP36L2 IER3 IL6ST FHL2 SPHK1 IFNGR1 CCL4 MYC TIPARP SERPINB2 CRIP1 ISG20 RAPGEF2 CXCL2 LSM5
BIRC3 CHI3L2 IL1RN BTG2 NUP98 RCAN1 HMGA2 SESN1 SOD2 HAS2 EHD1 NAT1 TNFAIP8 HIVEP2 GLRX PER2 MAP2K3 NR4A3 ICAM1 LIF DUSP4 DUSP6 ADM NPY SGK1
CXCL8 SMAD7 CEBPB BHLHE40 SLC31A2 CCL20 EGR3 PIM1 ETS2 DYRK3 IER2 CEMIP2 FASTKD5 MAFF CD24 MAT2A CDCA4 MAF RELB CXCL1 ZMIZ1 SOX4 TNFAIP6 ATP1B1 TACSTD2
KLF10 IL32 SERTAD2 KCNK1 PPIF SCUBE2 TBX3 EGR2 PLAU PI3 TNFAIP3 TGFBR3 PTX3 CBLB IL1B MIR22HG GFPT2 HES1 NFKBIA ELK3 FOXO1 HBEGF TM4SF1 GLIPR1 SERPINB9
SERPINA3 ADRB2 TGIF1 WTAP ACKR3 FUT4 JUNB BCL2A1 ZC3H12A BMP2 SLC19A2 NRIP1 FOSL1 KRT6B LTB NET1 KBTBD2 SLC30A1 CH25H HMOX1 USP12

Gene set: LJP006 HME1 3H-CGP-60474-10
